Gene list: Peretinoin_NCI-H460
Species: Homo sapiens
Database: Harmonizome dataset Tahoe Therapeutics Tahoe 100M Perturbation Atlas
Description: Peretinoin perturbation in NCI-H460 cell line (Tahoe Therapeutics)
Set type: drug perturbation
Association: gene-drug perturbation associations by differential expression of gene following drug perturbation
Measurement: gene expression by RNA-seq

Increased expression (100):
CD55, HSP90AA1, FN1, ACTG1, POTEF, CXCL8, TRIO, TM4SF1, FLNB, VIM, DYNC1H1, FMNL2, NUCKS1, CENPF, MAP1B, HSP90AB1, PLCB4, HSPD1, MYH9, SPTBN1, HSPA8, TPM3, MSN, PDE3A, DNAJC5,
HNRNPA2B1, HNRNPA1, CREB5, LAMC1, EEF2, MKI67, AKAP12, RPL3, EIF4A1, NPM1, FLNA, CORO1C, DCBLD2, CD44, MYO10, DOCK4, EZR, RAPH1, NCOR2, TGFBR1, ANTXR1, APP, ENO1, TPM4, ANLN,
AHNAK, SPAG9, PITPNC1, THSD4, TXNRD1, RPS6, AGAP1, ITGA2, PRRC2C, MAP4K4, TMSB10, PABPC1, EXT1, AKAP13, NONO, PAPPA, ITPRID2, LRRFIP1, SET, YWHAE, SFTPA2, PTPRF, SERBP1, LAMA1, LSAMP,
NTN4, ESM1, CALM2, HNRNPU, CAPN2, WARS1, NOLC1, SMURF2, FRMD6, CLIP1, TMSB4X, STC1, PTMA, LDHA, CUX1, CFLAR, INHBA, PGK1, NAV3, MAP7, ASPM, RAI1, PALM2AKAP2, EEF1A1, LMNA

Decreased expression (100):
PDE4D EFNA5 HSP90B1 CDH11 NAMPT KYNU PDE10A IGFBP3 ASPH GAPDH COL8A1 COL5A2 MDM2 HSPA5 PM20D1 SLC39A8 SEMA3A NEK7 FNDC3B PSD3 FTH1 SLC7A11 DPYD SLF1 RPLP1
NCOA7 MFF GPC6 KMT2E TBC1D8 NPAS2 BASP1 GOLGA4 PCBP3 RASSF8 RERE DGKD MBD5 P4HB DISP1 OGA AP1S3 ZC3HAV1 PLCB1 MON2 POLR2A METTL15 TNFRSF19 CTSC AGFG1
WWTR1 PTEN DYNC2I1 MYOF TMX4 AVL9 TENT5A SOD2 NRCAM MCTP1 GPRIN3 NHSL1 ELL2 BCAS3 TGFBI ZNF292 BRWD3 PNISR ASCC3 ANKHD1 RPS29 ANKRD12 ANKRD28 RPL37A BDNF
GNGT1 ASH1L ATXN1 VCL VMP1 SNCA PTGR1 AHR OSMR INTS6 PPP1R3C FAM13A NALF1 PDGFA LPGAT1 SPOCK1 CTNND2 PHF21A MAML2 RTN1 BIRC6 NDUFV2 ADGRB3 RPRD2 KDM6A
